Organism: Homo sapiens
Source: Harmonizome dataset LINCS L1000 CMAP Chemical Perturbation Consensus Signatures
Set type: small molecule perturbation
Association: gene-small molecule associations by differential expression of gene following small molecule perturbation
Measurement: gene expression by L1000 assay

Increased expression (414):
TBXA2R, MAPK13, UBE3C, TLK2, PJA1, HYAL4, GEMIN8, HAPLN1, KRT37, LOC100130331, DENND2D, PIH1D1, TRH, VPREB1, ZNF112, SHB, ZNF571, STXBP2, MTERF3, PDK1, GREM2, LAMA3, TAS2R16, GPRC5D, CDH22,
UNC5B, IFNA2, COXFA4L2, PDE1C, SEC61A2, OR2B2, FZD5, U2AF2, CACNB4, SPACA1, TRHR, CPLANE1, STK32B, ZNF423, SCRN3, MORC4, CXCR4, EML1, TPH1, SPAG4, NR3C1, MAP2K5, ZNF197, P2RX1, UPK2,
SLC25A12, SLC2A1, RAB40A, RAB3GAP1, NTF3, TUBG2, MBD5, NGF, ACOX3, COL21A1, CTTN, PDE11A, KRT9, CFLAR, PLBD1, ACADSB, BDKRB1, PPP3CC, MLH3, USP7, APBB2, FRAS1, CHAD, PSG2, KRT33B,
ZNF493, FGR, AGTR2, ACAN, CCR8, NEURL1, OR10H3, CD34, RPS25, LYRM9, SLC5A7, ANO10, ZNF506, NACA4P, SLC14A1, NFE2, RGS7, UTS2, KCND3, WHRN, VPS53, DDO, PLS1, RPL6, IGHMBP2,
HTR1E, SIPA1L1, KCNA5, OR10H1, PRKN, PLCD1, CCN4, SMAD6, EGFL7, PEX7, NCKAP1, SIN3B, SOX15, ZNF350, TNFAIP2, CD160, RNF128, MYO1D, WFDC1, HERC3, CTSE, GAD1, B3GALT2, ERG, PTPRE,
OAZ1, BMPR1A, RHOBTB1, VAV3, ZNF639, DRD3, ANKRD1, TAS2R3, PLAAT2, ECHDC1, AKAP8L, TMEM63A, PSG7, PDGFA, KCNA4, WDR33, BAIAP2L2, HUNK, CCDC121, RRP12, METTL8, DNTT, NGFR, EFNB1, SPATA7,
PDCL, SYNC, GREB1L, SBSPON, C3orf52, ECM2, FLCN, DOCK6, EBF2, RET, KRT34, KRT3, PDZRN3, RPL41, OLA1, SCMH1, COPZ2, RPL23AP7, INSRR, GLRB, DCAF17, ARHGAP24, RPL23A, NLGN4Y, PPP1R12B,
CSPG4, RPL28, FGFR3, SLC5A1, OR6A2, CRIP1, KRT32, VGLL3, OR2H2, ESM1, PAPPA2, FERMT1, ZNF484, TMEM204, MATN3, ITGA1, RNF17, SH3PXD2A, RAB11FIP3, RPH3A, ACKR2, CCL15, DOK4, ZFP2, MAML3,
TNS3, ADAM12, KIF17, TAS2R4, RNF170, ZNF132, CKAP4, LRIG2, KRT33A, AZGP1P1, SH2D3C, RHBG, CDYL, GNRHR, TSEN2, PCDH12, TPM2, AKAP8, MEOX2, ZSCAN12, COL8A2, SLC17A4, ZFP37, PLPP3, PRRG1,
ENC1, ZNF606, ARL14, SYCP1, ZNF135, DSE, TLCD3A, EDAR, DCAF13, TINAGL1, BMP4, MTA1, PNLIPRP2, ICAM2, KRTAP1-1, ACOT11, VSTM4, ELN, RBM41, LINC00574, RHOD, GABRA3, PHOX2A, RCBTB1, MED31,
CARS2, AFF3, WASHC4, PPP2R2B, PLA2G12A, GABRG2, FMOD, ABHD14A, UTP14A, HSPB7, APAF1, HTR1F, ATRX, ZNF770, KLHL27, PNPLA4, RBM34, ZNF155, DOCK5, ALX3, DYNC2I1, MYL9, ZNF223, FSTL3, SEPTIN10,
COL11A2, OR2B6, B3GALNT1, TBCE, CDADC1, NPR3, TFF2, RPS27, SIRPB1, SCGB1D1, GP5, STRN3, ZNF821, PSEN2, HECW1, FGF7, HLA-DOA, GRM1, DDX47, PDZD7, CRIM1, VPS13B, MID2, RPL27, ADTRP,
SLC24A2, RPS13, PEX14, PLAGL1, SLC9A7, SRR, ADGRL3, SLC2A3, IL11RA, DACT1, ZFX, EIF3F, EFR3B, SLC25A37, EXD2, ABCA11P, GNAI1, TAC1, PPARG, PSG9, STAT1, DMTN, ADAMTSL3, FHL3, ZNF239,
ASPN, ZMYND11, CDKL3, POF1B, SLC49A3, SETBP1, ADAMTSL2, KAZALD1, PGM5, ZNF426, DGKB, KRT38, IMPG2, FIG4, DIO3, WNT11, RPP40, CDC14B, OR7A10, LRP1, HIGD1B, KDM4B, PGK1, SMAD7, TRMT2B,
RPS18, PRKCH, HILPDA, CCKAR, LARP6, PPIA, CNTNAP2, PAIP1, TOM1L1, NMBR, DNASE1, TNFSF12, ZNF430, ODAM, SSPN, EDIL3, DCSTAMP, HLA-DPA1, VEGFA, GZMH, MN1, IRF1, PTGIR, ZNF136, LRRC8E,
NPDC1, PRF1, TBX1, VPS50, ADCY6, GAB1, TBX6, POU6F2, EDNRA, ZNF500, MAGI2, CSRNP3, ZNF177, ITGA9, HSD3B1, RPL7A, TBC1D8B, ABCG4, PLEKHA2, NUBPL, RPS15, SYN3, PLN, RPS27A, SERPINB8,
DHRS12, SULF1, PAWR, DKK3, MST1R, GPC4, NOVA2, ATG10, SLC26A4, RPS14, GALR1, ADAMTS6, GYPE, DNAJC22

Decreased expression (269):
ANKHD1, C9orf78, ROPN1B, SLC25A20, PACC1, LUZP4, YIF1A, NRTN, LOC283683, HNRNPA0, TNRC6B, PIK3R3, ZBED4, OSBPL11, PPWD1, TYW1, C2, LNPEP, GTF3C5, IGF2R, ZNF106, KDM3B, SLC9A8, UNC13B, PRKAR2B,
SREBF1, ANKRD36, TMEM132A, TENM3, GABRP, RUNX3, SBF1, SUPT20H, ARHGAP19, SMCO4, H2BC3, PTPRC, KRT81, CSNK1A1, RC3H2, ORMDL2, MTHFR, USP13, PLD1, MMP10, GDF11, CBS, APBB3, AKAP13, AKAP11,
ITGB8, DNAL4, MLANA, MED1, PEX11B, SAMSN1, ALCAM, VAV1, PRKAR2A, SEMA3A, ABTB2, CCR1, IMMT, RAB3GAP2, CADM1, CDC14A, TOR1B, RUFY3, GLI3, MTUS1, SPANXD, CENPM, PHF10, PRELID3B, ZGPAT,
PEX13, WNT6, HYAL1, CCNA1, ALMS1, GLYR1, GTSE1, CAB39, BHMT2, ZNRD2, PDXDC1, WDR55, CUTC, CREM, PPP1R17, TRIM33, PARD6A, NCAPH2, NAA11, CRLF2, VPS45, DISC1, IGFBP2, IK, PRKX,
DBF4, PRSS50, FAM66D, BUB1, LRCH4, CD55, GPR137, GRAMD4, CLEC2B, ASCC1, PRKD3, ALB, RIBC2, NAXD, RANBP17, INCENP, NDUFAF1, PSMC1, SPAG5, IL23A, SOBP, KCNK1, FUCA1, TST, FOXB1,
ETF1, PMEL, PIAS3, ADI1, ZNF532, VCX2, TMEM176B, CD72, SUMO1, ENTREP1, BCL2L13, EXOSC4, CAMKV, RAD54L2, TMCO6, CELSR3, POU2F1, RPS6KA5, RO60, CXCR5, PDK3, H4C1, KIF14, LMO2, NPM3,
GPR18, PTTG1IP, EAF2, FADS1, PSMB7, CP, ZFAND3, PPP1R16B, IL1R1, NUP50, ARL6IP5, GK3, MOGS, SYCP2, GAPDHS, ST13, POLA2, DARS2, PTPN7, SFRP1, STMN4, ARIH2, CDKN2C, SERPINF2, OSBPL9,
UBA6, KNTC1, CRYAA, GSPT2, GABRB3, GSTA3, PI15, AMBP, DPF1, ADGRG6, TMED9, TTC23, DKKL1, AMHR2, GOLM1, SLC46A3, APOL6, DNA2, RNASEL, FNBP1, KLKB1, DRG1, LYVE1, ASRGL1, HTT,
CERS2, USP39, PLEKHA6, UCHL5, HGFAC, SEC16A, EFCAB6, HAO2, ENO3, FAM153A, RSPH14, CLEC2D, DCAF11, BORA, SLC6A15, PRAMEF11, SIGLEC1, HAO1, GMCL1, HSD17B4, ETNK2, AFM, ZC3HAV1, ABCC5, CORO1A,
RNF144A, UIMC1, SNAPC4, NELFCD, ABHD6, IL12RB2, TRIB2, TPP2, PLA2G2D, EDC4, SLC13A3, KMO, ARHGAP28, ALG12, BEST1, HNRNPUL2, NCBP1, IQCE, TRAPPC12, CHP1, DST, MRPL35, PEX1, CFI, GATD3,
HMGXB3, GPR137B, SP140, SAC3D1, P2RX5, GPR107, RPGR, MGP, SPP2, ACVR2B, CNTRL, UTP3, CKAP2, PRM2, MTCL2, PCDHB11, PROS1, PEG10, PIK3CA

Set: BRD-K50443235
